# Loperamide (hydrochloride)_LS 180

Organism: Homo sapiens
Source: Harmonizome dataset Tahoe Therapeutics Tahoe 100M Perturbation Atlas
Set type: drug perturbation
Association: gene-drug perturbation associations by differential expression of gene following drug perturbation
Measurement: gene expression by RNA-seq

Loperamide (hydrochloride) perturbation in LS 180 cell line (Tahoe Therapeutics)

Increased expression (100):
- HSP90B1 (heat shock protein 90 beta family member 1)
- HSP90AB1 (heat shock protein 90 alpha family class B member 1)
- RPS2 (ribosomal protein S2)
- NPM1 (nucleophosmin 1)
- TXNIP (thioredoxin interacting protein)
- DSPP (dentin sialophosphoprotein)
- AREG (amphiregulin)
- GOLGA4 (golgin A4)
- VEGFA (vascular endothelial growth factor A)
- RPS6 (ribosomal protein S6)
- RPS12 (ribosomal protein S12)
- EREG (epiregulin)
- RNF145 (ring finger protein 145)
- P4HA1 (prolyl 4-hydroxylase subunit alpha 1)
- KIF5B (kinesin family member 5B)
- EIF1 (eukaryotic translation initiation factor 1)
- KTN1 (kinectin 1)
- LMO7 (LIM domain 7)
- PDIA3 (protein disulfide isomerase family A member 3)
- WAC (WW domain containing adaptor with coiled-coil)
- RPL7 (ribosomal protein L7)
- TMF1 (TATA element modulatory factor 1)
- ERRFI1 (ERBB receptor feedback inhibitor 1)
- RPL21 (ribosomal protein L21)
- FAM13A (family with sequence similarity 13 member A)
- PRRC2C (proline rich coiled-coil 2C)
- RBM39 (RNA binding motif protein 39)
- RPL3 (ribosomal protein L3)
- UBA6 (ubiquitin like modifier activating enzyme 6)
- KMT2E (lysine methyltransferase 2E (inactive))
- RBPJ (recombination signal binding protein for immunoglobulin kappa J region)
- PTMA (prothymosin alpha)
- CTNNB1 (catenin beta 1)
- RPS3 (ribosomal protein S3)
- RPL26 (ribosomal protein L26)
- TRA2A (transformer 2 alpha homolog)
- APLP2 (amyloid beta precursor like protein 2)
- TPR (translocated promoter region, nuclear basket protein)
- PSAT1 (phosphoserine aminotransferase 1)
- PDZD8 (PDZ domain containing 8)
- RPL12 (ribosomal protein L12)
- RPS8 (ribosomal protein S8)
- RPL17-C18orf32 (RPL17-C18orf32 readthrough)
- PNN (pinin, desmosome associated protein)
- XPO1 (exportin 1)
- LUC7L3 (LUC7 like 3 pre-mRNA splicing factor)
- RPL11 (ribosomal protein L11)
- SETD5 (SET domain containing 5)
- SET (SET nuclear proto-oncogene)
- B2M (beta-2-microglobulin)
- BNIP3 (BCL2 interacting protein 3)
- TPM3 (tropomyosin 3)
- BRD2 (bromodomain containing 2)
- HELZ (helicase with zinc finger)
- RPL37A (ribosomal protein L37a)
- RPL18 (ribosomal protein L18)
- CALM2 (calmodulin 2)
- PICALM (phosphatidylinositol binding clathrin assembly protein)
- NCKAP1 (NCK associated protein 1)
- RPL36 (ribosomal protein L36)
- DDIT4 (DNA damage inducible transcript 4)
- CSNK1A1 (casein kinase 1 alpha 1)
- RPL23 (ribosomal protein L23)
- GFPT1 (glutamine--fructose-6-phosphate transaminase 1)
- PAPOLA (poly(A) polymerase alpha)
- CHD1 (chromodomain helicase DNA binding protein 1)
- GARS1 (glycyl-tRNA synthetase 1)
- SPAG9 (sperm associated antigen 9)
- SRRM1 (serine and arginine repetitive matrix 1)
- PDIA6 (protein disulfide isomerase family A member 6)
- DSCAM (DS cell adhesion molecule)
- YTHDC1 (YTH N6-methyladenosine RNA binding protein C1)
- VMP1 (vacuole membrane protein 1)
- TOP2B (DNA topoisomerase II beta)
- EEF1A1 (eukaryotic translation elongation factor 1 alpha 1)
- EPRS1 (glutamyl-prolyl-tRNA synthetase 1)
- BNIP3L (BCL2 interacting protein 3 like)
- PCM1 (pericentriolar material 1)
- ATF4 (activating transcription factor 4)
- EZR (ezrin)
- NUP58 (nucleoporin 58)
- SUCO (SUN domain containing ossification factor)
- PPP1R12A (protein phosphatase 1 regulatory subunit 12A)
- HNRNPA1 (heterogeneous nuclear ribonucleoprotein A1)
- HSPA9 (heat shock protein family A (Hsp70) member 9)
- SRSF11 (serine and arginine rich splicing factor 11)
- ZNF292 (zinc finger protein 292)
- MXI1 (MAX interactor 1, dimerization protein)
- HERPUD1 (homocysteine inducible ER protein with ubiquitin like domain 1)
- UACA (uveal autoantigen with coiled-coil domains and ankyrin repeats)
- NEK7 (NIMA related kinase 7)
- UBE2B (ubiquitin conjugating enzyme E2 B)
- ASPH (aspartate beta-hydroxylase)
- MED13L (mediator complex subunit 13L)
- RPS27 (ribosomal protein S27)
- PLS1 (plastin 1)
- GOLGB1 (golgin B1)
- HNRNPDL (heterogeneous nuclear ribonucleoprotein D like)
- RPS18 (ribosomal protein S18)
- RAB3GAP1 (RAB3 GTPase activating protein catalytic subunit 1)

Decreased expression (100):
NPSR1 NALF1 TMSB10 GMDS CD55 ATP1B1 ACTN4 HSPA5 ALCAM MUC5AC GRIN2B FTH1 ONECUT3 AHNAK MUC6 PTPRK ANTXR2 VCL FAT1 CEMIP GPHN FLNB GREB1L ANXA2 AGAP1
KRT8 SLC7A11 FHIT TNS4 PHLDA1 LOC112694756 ACTG1 H1-0 MUC17 ITGB4 CADPS ARHGAP6 GPRC5A CALB1 PDE4D BCAT1 LAMA4 CCND1 MAML2 PSD3 IMMP2L FOXP1 HMGA1 MSI2 PIGR
EHBP1 DIAPH2 SLC2A1 SAMD5 SLC35F3 HMGB1 MUC5B SMYD3 DDX5 CCSER1 POF1B RAD51B KLF5 DENND1A TPT1 CASK TAS2R14 RPS24 FERMT1 ABLIM1 RPL35A PRSS3 BACE2 SLCO1B3 RIN2
PATJ LSAMP RRBP1 MAML3 TRIM2 ETV6 THSD4 SH3D19 MYO1D MECOM NFIA PCDHB16 HDLBP SERPINB5 FOSL1 FRMD5 PTPRE RNF217 DLG1 ITPR2 DEK MGST1 IER3 SNTB1 EGFR
